LCB-03-0110
Homo sapiens, Enrichr library LINCS L1000 Chem Pert Consensus Sigs

Set type: genes differentially expressed after treatment with a drug or compound
Resource: https://maayanlab.cloud/sigcom-lincs/#/Download

Up-regulated or higher (240):
ACAA1, ACKR3, ACSF2, ADCY9, ADM, ADO, AGRN, ALOX5AP, AMIGO2, ANKS1A, ANKZF1, ANO1, AREG, ARMCX3, ASNS, ASPM, ASPN, ASS1, ATF5, ATP6V1D, ATXN7, BTN3A1, C1R, CA12, CA2,
CADM1, CBS, CCN1, CCNB1, CCNG1, CD53, CD70, CD9, CDA, CDC42EP3, CDH17, CDKN3, CEACAM1, CENPE, CFTR, CHAC1, CLEC2B, CLPX, COL14A1, COLEC11, CRCT1, CXCL14, CXCL8, CYP1A2, CYTIP,
DCPH1, DDIT3, DDIT4, DDR2, DDX21, DDX60, DGAT1, DHRS2, DKK3, DNAJA3, ECM1, EEF1A2, EIF1AY, EIF4EBP1, EPHB2, ERAP2, ESR1, EVI2A, FGF9, FGFBP1, FGFR1, FOXD1, FOXF1, FOXJ3, FSTL1,
FUT1, FZD2, FZD6, GAD1, GADD45B, GAS7, GBP1, GBP2, GDF15, GOLM1, GOT1, GPR171, GPR65, GREM1, GSDMB, HIF1A, HILPDA, HMG20B, HMGCS2, HNRNPH2, HOPX, HPGD, HSD17B2, HSD17B6, HSPA1A,
HSPG2, IDO1, IFI44, IFI44L, IFI6, IFITM1, IGFBP4, IGFBP5, IL1RN, IL24, JMJD6, KIF14, KIF20A, KLK10, KRT14, KRT18, KRT23, KRT6A, KRT6B, LAMP5, LEF1, LGALS4, LIPG, LMNB1, LRIG1,
LRRC17, LY6E, MAPK8IP3, MECOM, MFAP5, MKNK1, MMP2, MN1, MPPED2, MRPL15, MRPS30, MTA1, MTERF3, MTHFD2, MXI1, MXRA7, NAMPT, NLGN4X, NPTX2, NTRK2, NUPR1, OGT, OPHN1, PAN2, PARP2,
PDHA1, PFKFB3, PFN2, PGGHG, PHGDH, PI3, PITX1, PKP2, PLIN2, PLS3, PRDX2, PSAT1, PSMB8, PSMB9, PTCH1, PTGIS, PTTG1, PXDN, QKI, RAB11FIP1, RBCK1, RBM34, RBM6, RESF1, RGCC,
RGS1, RGS2, RHOBTB3, RHOH, RPIA, RPS4Y1, RPS6KA1, RSAD2, S100A12, S100A2, S100A9, S100P, SAMSN1, SCD5, SERPINB5, SERPINE2, SFN, SFRP1, SGCB, SIAH2, SLC16A1, SLC26A2, SLC26A3, SLC38A1, SLC39A14,
SLC4A7, SLC7A1, SLC7A5, SLCO4A1, SPRR1A, SPRR1B, SPRR2B, ST3GAL5, STC2, STON1, STUB1, SUCLG2, SUPV3L1, SV2C, SYNM, TAC1, TCTN2, TFF3, TIMM9, TMEM123, TNFRSF10B, TNS3, TOX, TPP1, TRIB3,
TRIM22, TRPS1, TSPAN6, TSPAN7, VPS72, WNT5A, WSB1, XAF1, XBP1, XPOT, ZCCHC24, ZEB1, ZNF419, ZNF586, ZNF83

Down-regulated or lower (244):
TPM4, PCGF2, ITGAE, BUD23, TFPI2, CFB, IPO13, BBOX1, TNFSF10, CLMN, SPINK2, CD58, MYC, QRSL1, YBX3, ORAI3, ALDH2, TNFAIP8, JAG1, LYN, BIRC3, JUNB, PARD3, TBC1D9, PBX3,
PDE9A, FUCA1, ARPC1B, NR4A3, NBL1, DEGS1, CHMP4A, PCLO, NRP1, PUF60, CPE, IGLL1, MSMB, POLD4, UCHL1, LITAF, MEPCE, SEMA4C, IDI1, FAIM, FGF13, C2, SGMS1, GRB7, PXN,
ACVR2A, CIRBP, EOGT, ADD3, FCGBP, RARRES1, RAB3B, PITPNC1, BMP4, TUBB2A, CRIP1, ZC3H12A, ARPC1A, MARCKS, ATP2B1, ADRB2, ATP2A3, STC1, ZBTB38, RBMX, PHTF2, HNMT, TSPYL5, AZGP1, GRB2,
BTG2, FGG, JAK1, IGFBP6, AGTR1, AKR1A1, KLF2, PARM1, EIF5, EAF2, THBD, DHDDS, ARL4A, NEFH, CHST7, GALNT11, CLU, AKIRIN1, HSPA2, CRYM, GAL, GNAI2, MLF1, CYP51A1, ELOVL1,
GUCY1B1, FABP7, KLK3, SLC44A4, PPP3CA, LSS, SQLE, WFDC2, FMO4, CEMIP, BIK, CXADR, TSPAN1, BTG1, SPOCK1, ITGB6, PLA2G7, PTGES, CYP1B1, DUSP1, PEG10, DKK1, TCTA, CDKN1A, CLIC1,
PTPN6, KLK2, PHLDA2, NVL, AOX1, PON3, ADAMTS1, CREBL2, ODC1, MMP7, BCAS1, BMI1, LEFTY1, NFKB1, LXN, BASP1, SFPQ, DHCR24, SMPDL3A, CAPG, GPRC5A, STEAP1, TARP, SERPINA3, SNU13,
ALDH1A1, FGB, CDC42EP4, EPHA4, DEFB1, BAG3, CIAO3, PAPSS2, RXYLT1, DRC9, MAOA, PRSS21, YWHAH, SELENBP1, ALCAM, IFNGR1, E2F2, MCM5, WSB2, DCLK1, GUCY1A1, AKR1C2, TAGLN2, KYNU, LAIR1,
AKR1C1, COG7, IFT122, SKAP2, CD38, NFKBIA, PCOLCE2, YTHDF1, SERPINI1, CX3CR1, TFPI, BIN1, CES1, SRC, LAMA3, TOX3, ZNF394, HMGCS1, AQP3, TENT5A, SELENOP, ELL2, HGD, CLSTN1, TNFAIP3,
APOBEC3B, FZD7, DNAJB1, RRAGA, KLF4, FAM171A1, PRKACB, VWA5A, MAP7, MSMO1, TUBA1A, HLA-DRB1, PLSCR3, TM4SF1, SLC25A13, ZNF185, LTF, PPP2R3A, RRAS, FCRL2, COBL, CPM, ACTR2, DENND2D, UBE4B,
PTPRK, SNRPD3, APOC1, TADA3, PTP4A2, NT5DC2, YME1L1, CYP4B1, GATA2, SLC4A4, VOPP1, INAVA, HLA-DQA1, NDN, LGALS2, SLC15A2, CTSO, CYB561, LBH
